Organism: Homo sapiens
Source: Harmonizome dataset GEO Signatures of Differentially Expressed Genes for Viral Infections
Set type: virus perturbation
Association: gene-virus associations by differential expression of gene following viral infection
Measurement: gene expression by microarray

Increased expression (300):
FGB, EFHD2, PLA1A, SOX2, FRRS1L, HCP5, GBP4, EXOC3L4, CSNK1D, NFE2L3, USP30-AS1, IL12A, PDZK1IP1, TOR1B, OSMR, MKX, STAT3, DTX3L, BTN3A1, GRIK4, CD38, CSTF3, DRAM1, OPTN, CTSO,
CRTAM, BCL2L14, SYT12, SAA2, IFI35, TAP1, SHISA5, CARD16, STING1, PLAC8, SAA1, LYN, ZBP1, MYO16, ETV6, MMP13, PPP3R1, TSPAN1, ATP8B1, SLC52A3, SOCS1, PKN3, WIZ, PPP1R15B, ISG20,
BAIAP2L1, MUC3A, SLFN5, CXCL5, NGFR, LOC100505940, RNF166, GYPB, HLA-DMB, APOB, KCNK1, LMO2, ALOX12P2, ISG15, PSME1, RANBP3, MYD88, MOB3C, MEN1, EPC1, HES4, SOST, GABRA5, SYNPO2, GTPBP1,
CCR1, TRIM6, IFI6, TNFSF10, ZNF804B, TLR3, PIGR, UBA3, MUC13, LAMP3, TBX15, HOXB4, RTP4, CEACAM1, LINC00619, TBCC, PARP12, STAT2, CFB, SH2D1B, MUC1, DHRS9, TRIM22, NFKBIA, CCL5,
RUNX2, S100A9, GATA3, LINC00656, FRMPD1, VNN1, SLC39A11, BST2, UBB, NAT10, TNFSF13B, USH2A, OAS1, CNGA3, KCNK2, ADAMTS10, TNF, NTM, LGALS9C, VEZF1, CLTRN, RAPGEF4, CIITA, SERPINB1, HK2,
USP41P, FOXK1, TYW2, ILRUN, SKIDA1, LGALS9, FLJ20712, NFX1, NPFFR2, SLC6A6, COXFA4L3, PGCKA1, H1-0, PTP4A1, SP140L, CIRSR, TNC, ZFP64, NMI, ELOVL2-AS1, KCNE4, C10orf53, CDK9, CDC42EP4, PML,
NUB1, BIRC3, KDM5C, APOBEC3G, CARINH, TRMT44, CXCL1, METRNL, IFI27, ZGPAT, TCEAL7, SP110, PMP2, ABCG8, TTTY3, BTN2A2, NCSTN, RHBDL2, OXTR, ADAR, LAP3, AKAP19, MIR155HG, KIN, C1QL2,
TAAR6, KLF6, ELP3, SOX5, RBM33, ERAP1, RFX5, ITGB2, LINC00158, PRDM16, ZCCHC2, SLCO4C1, DHX58, SMPD3, ZC3HAV1, TIFA, PCDHB12, PXK, IRF9, PSME2, LRRC3C, RAB8A, XRN2, CSAG2, FOSL2,
NCEH1, SLC25A28, MX2, ANKRD13A, NT5C2, BECN1, AP1G1, KIF6, CEACAM6, NR0B1, SLC25A37, HERC6, SLC7A14, KCTD4, CLIC6, TLL2, HLA-DPB1, GLRX, PKD1L1-AS1, USP20, SIX1, HLA-G, PDE9A, ETV7, NAT8,
BPIFA3, GPCPD1, CLEC16A, PHF11, UBC, TRIM56, STAT1, DKFZP586K1520, GFRAL, CD74, HLA-DPA1, TNFSF12, VNN3P, DAPP1, PVT1, CCL28, HLA-E, PWWP2B, COL6A5, DTNA, TRIM21, RHAG, DDX60, HDAC9, DYDC2,
GTF2E2, ZCCHC13, KIAA0040, PUF60, HLA-DQB1, SAA4, FBXO39, FDCSP, GIMAP2, CCDC174, MAGOHB, TNFSF14, PRO1082, CGB1, MLLT6, IFIH1, ZNFX1, APOL3, FBXO41, PCDH18, IGFBP3, COL24A1, TNP1, DRC10, BMF,
UNK, LMOD2, C6orf62, CDCP1, TNFSF18, B3GNT5, BLZF1, CXorf38, OAS2, LOC650293, CGAS, SOCS3, PLEKHA4, SIDT1, PLP1, NISCH, C6orf58, LOC645166, PMM2, AMBRA1, PAPPA, SCN7A, RGS11, NECAP1, DDX60L

Decreased expression (300):
EDNRB, TERF1, SVIP, RPS25, SUGT1, ACO1, NIPSNAP2, MRRF, ALG14, FLVCR1, CLN8, DENND6A, ITGAV, BTF3, SHISA2, DUSP13B, NOL4, COL9A1, PADI2, SLC14A1, PPIL6, ABHD2, LYRM7, RPL5, EFR3B,
KCNV2, EIF4B, RPS3A, RPL6, MPC2, XPNPEP3, IHO1, FAM217B, ROPN1B, TRIQK, MTMR2, VENTXP1, PTEN, PDZRN4, KRT75, NIBAN3, EIF4H, PAGE4, PLS3, GTF2A2, NOA1, FAM149B1, MRAP2, LOXL1-AS1, EIF3F,
RPL23A, THSD7A, PEPD, WSB2, SH3BGRL, FITM1, LOC100506667, PABPC1, PHETA1, CDC42, CRTAP, MBOAT2, SCD, ZDHHC7, SPOCK2, STK17B, MIMS2, NNT, PRPS1L1, BCL11B, PKD1L3, SUMF1, NUP133, GPR157, GCSH,
CETN3, AGL, SKP1, SH3BGRL2, VGLL3, SHANK2, RPLP0, PMEPA1, PDPN, PHYHIPL, PBX1, KRT78, IGBP1, RSU1, PNPLA4, CLCA1, NEFL, ELP1, SAMM50, RPL30, PTPN11, FABP1, DNASE2B, CERS3, COPS9,
TRIM40, APC, SGIP1, GOLGA4, TOM1L1, PAFAH1B2, LEFTY1, PREPL, EBPL, LOC100507165, ATXN3, SLC26A4-AS1, CGNL1, RTL8C, THAP10, LINC02901, RP9, CTXN2, UBXN2B, SERTAD2, MRGPRX4, ARL6IP5, RET, TAF9B, LACTB2,
PHACTR2, B3GLCT, PTS, IGFBP7, SORT1, LOC100506175, TTC39A, RGS17, SLC25A24, FRMD5, SLITRK4, UBE2V1, UBA52, SEPHS1, LINGO1, VDAC1, AQR, CFAP210, HACD1, MICB, ATXN7L3B, HADHB, DPY19L4, RPL37, PTPN3,
GFM1, CCNQ, AFG2A, RACGAP1P1, WDR89, TMEM168, TEKTL1, LINC02961, KIF3C, ID2, NPHP4, MINDY1, STYX, KCNJ6, NUDT3, ZNF234, WDPCP, EIF5B, VTI1B, TMEM33, PRXL2A, PRPSAP1, CAPS, PRLR, HNRNPC,
LARS1, TTC19, RPS14, HACD2, PDE1A, RPL21, SPATA12, BNIPL, TIPE1, FDX1, PCDHGB8P, ZNF830, CXorf58, IGSF9, C11ORF48, ADI1, ADAM19, DLEU1, GRIN2A, CTDSPL, OR2C3, PPP2R5C, STARD8, ABI3BP, HS3ST4,
ATP9A, FAM217A, ZNF844, RP9P, RBPMS2, TMEM106B, RALGDS, SMARCD2, GP2, NDUFAF8, HOMER2, MDH2, RPSA, ZMAT3, CPNE3, MMUT, LOC100506031, SESN3, EPHA8, CD109, RASSF9, IDE, ADGRA3, LAMB2P1, ZNF876P,
ZP1, ZC3H12D, MATR3, CERK, DCTN1, SLC22A3, TRIM60, ZMYND11, ADCY9, FLJ30679, SLC25A12, IGF2, ANXA5, PTCRA, PEX26, HNRNPA1, AGXT, ZNF83, ATE1, APOD, NDUFA6, SAMD13, ATP5F1A, CLIP4, FASN,
CCT5, WFDC8, ZC2HC1A, KBTBD7, SPIN1, PIN1, MATN3, NDUFA5, NUPR2, TSEN2, ATG4C, GCNT4, STRBP, AK5, SP7, GATC, CST9L, CPA6, LINC00115, CDHR3, CRYM, TENT4B, UMODL1-AS1, ACTRT2, CDS1,
LOC100128185, LAD1, CBY2, RBM4B, BTNL8, LRCH2, INHA, WDR7, DDX18, RPS2P32, TRAPPC1, ADAP2, MIGA1, GRIK3, CALM1, LOC645427, ASPA, PLN, PROX2, PABPC5, FAT1, PCMT1, MYO1F, LOXL1, HPS3

Gene list: cSARS Bat SRBD_60Hour_None_GSE37827
Study: GSE37827
Link: http://www.ncbi.nlm.nih.gov/geo/query/acc.cgi?acc=GSE37827
